# DGAT1

Organism: Homo sapiens
Source: Harmonizome dataset LINCS L1000 CMAP CRISPR Knockout Consensus Signatures
Set type: gene perturbation
Association: gene-gene associations by differential expression of gene A following perturbation of gene B
Measurement: gene expression by L1000 assay

diacylglycerol O-acyltransferase 1. This gene encodes an multipass transmembrane protein that functions as a key metabolic enzyme. The encoded protein catalyzes the conversion of diacylglycerol and fatty acyl CoA to triacylglycerol. This enzyme can also transfer acyl CoA to retinol. Activity of this protein may be associated with obesity and other metabolic diseases. [provided by RefSeq, Jul 2013] (NCBI Entrez Gene Database, 8694)

Increased expression (250):
XIC PEG10 IKBKE SIRT3 F2RL1 BST2 KRT14 FOLR1 IFI44L SGCE LAPTM4B AUTS2 PCK2 S100A2 UCHL1 GNAS OAS1 KRT17 GCH1 ALCAM AZGP1 IFI6 KLK5 STK10 PHLDA1
IFI27 SLC7A11 MET AREG LYPD1 GSTA1 CDKN1A HAL ISG15 PLEKHB1 MAGED2 KRT23 GGH HMOX1 IGHMBP2 PIEZO2 UGT2B28 ANO1 MFAP3L STC2 SERPINB5 KLF6 OAS2 DNAJA3 DSC1
TNFRSF10B LIF TUBA4A IFIT3 MX1 TRIM22 IL6R TAC1 EDN1 SC5D SEL1L3 LGALS3BP ARMCX3 EGR3 SFTPB RELB IRF7 PPIF LRRC17 NDE1 TPP1 PDZK1IP1 RRAS2 PBX3 MCL1
ZMAT3 CADM1 KLK7 TM4SF1 IL32 COL11A1 DOCK9 ARG1 SOX4 SLC67A1 DUSP4 SLC3A2 PUF60 ADD3 PELI1 YTHDF1 DHRS2 GAREM1 SORL1 PDZD2 SCG5 LORICRIN RIGI SLPI SARAF
OAS3 RPS6KA3 MYO6 NSG1 PON3 PGGHG CXCL8 CPE AKR1B10 GLS MAST4 OXTR ZNF721 CTSV CLEC2D INAVA TFPI2 ITGA6 FXYD5 FEZ1 BBOX1 AQP3 SLC52A2 SPINK1 NKX2-1
IRX5 FUT8 PRKCZ WWC1 MICAL2 SP100 NTRK2 CHI3L1 SH3TC1 IL36G ZNF160 NAP1L4 HOXD1 MN1 DDIT4 COCH FCMR SMC1A PJA1 FBXW12 SV2C ABAT SOX9 SERPINA6 TNIK
ITGA3 INTS3 ZNF611 ATP5F1E PNMA2 CDH2 OSBPL10 IGF2BP3 REC8 HBEGF PPP1R16B PMEPA1 FADD GPC3 BRD4 MSLN LAMP3 NFKBIA BMP2 LRRC8D IFIT2 ETS2 ZNF281 PIP RGS1
SLC2A6 ATP8B1 CSNK1A1 XAF1 CX3CL1 IL17RB GGTLC1 LCE2B SUPV3L1 ALB DDX21 RAB14 COX8A FBXO2 COL8A1 HAUS2 WSB1 GGT1 CXCL10 GPX7 NECTIN3 AMIGO2 PPBP PAWR MMD
SP110 SOX10 NDUFC1 E2F3 CD59 DKK1 ABCC6 HMGN3 KRT1 RNF128 CTSD MEF2C PTP4A3 BMAL1 ZNF512B PIK3CD SKAP2 TCF4 ATP6V1G1 NRIP3 FABP1 CXCL2 PTHLH LY6E SGK1
SLC2A1 VNN1 SCGB1D2 NDUFV2 ADAM17 PSMA7 CYFIP2 FGFR1 IL6ST TAP1 RHOBTB2 ACVR1 DSG1 CBR1 AKR1C2 ADAM10 GLIPR1 TUBB2B S1PR4 RIC8A USP47 KDM6A CTDSPL GPR171 TMEM41B

Decreased expression (249):
CHP1, SERPINF1, RPS4Y1, OSR2, KDM5D, IGFBP5, PLN, TGM2, KRT19, SLC24A3, SPARCL1, MS4A6A, DES, GLUL, RAMP1, CNN1, ALDH1A1, EIF1AY, PLPP3, GPNMB, FCER1G, S100A9, PMP22, EMX2, FBLN1,
S100P, RPL10, LMOD1, CSTA, MS4A4A, PCOLCE2, CADPS2, TSPAN1, ARHGAP6, TBC1D31, ENPP2, CLCA4, COL21A1, GPRASP1, C1QB, CHRDL1, WNT5A, COX7A1, SLC5A6, LYZ, CCP110, MAPKAPK5, SORBS1, SORD, SERPING1,
SLC6A8, RLIG1, CAV1, GAS1, RARRES1, TYROBP, REG1A, SPOCK1, ACTG2, PITPNC1, H1-2, MFAP5, TPM2, RNF130, CHKB, S100A14, CD14, CAMK2N1, PLTP, COPS7A, XPO7, ADH1B, INSM1, COL15A1, KCNN2,
TMEM176B, S100A8, MGP, ACACA, PTCH1, ACP3, ST18, SRC, MSMB, HDAC4, CUX2, ENO2, SLC1A3, PLCB1, CST3, AOX1, LTF, COQ8A, ITGA4, DPYD, PCNA, ANGPTL2, TMPRSS2, KIF20A, SLC15A2,
HSD17B6, PDZD8, NME4, FXYD3, TRIB2, PDGFRA, SEMA4C, LIPT1, TOX3, EEF1A2, DCN, DTWD1, FCGR2B, ALDH1A2, CXCL1, COBLL1, GATA2, ZFP36L2, ADIRF, ZNF106, DHRS9, CENPU, HSD11B1, MAN1C1, TFF1,
LEPR, SHOX2, KIF23, SAMM50, CPA3, C1QA, PAMR1, SERPINB6, MYCL, GSE1, PRKACB, CEP15, PLA2G2A, GALC, KCNMB1, RAB11FIP2, NR2F2, C14orf132, TMEM158, AGR2, DDX3Y, ABCA8, A2M, SKP2, SAMSN1,
RPS5, FGL2, FAF1, NUSAP1, EFEMP1, LUM, TXNDC9, ABHD10, PAGE4, LPAR6, PMS1, CDKN2C, FCGR2A, PDLIM3, SETMAR, FRAT2, TPD52L1, OIP5, PITX1, EPS8, CFD, EFHD1, IGSF6, RHOB, CDH3,
CTNNA2, PSCA, DCP2, CLEC4A, MAOA, C1orf54, RNASE6, H2AC25, PDZRN3, SPON2, RAD23B, STEAP1, CROCCP2, CCL13, CRISP3, ZIC1, PDE8B, MMP12, DDAH2, SATB2, SVIL, MCM6, TPSAB1, RAB23, DDX1,
GSTT1, HPGDS, CD177, RSL24D1, MYB, PLEKHF2, CETN2, AOC3, P2RY14, TST, QTMAN, IFT20, HIRA, ORC5, SMYD2, TMEM230, FCER1A, EOGT, SSR3, WFDC1, BSG, GALNT12, MKKS, AEBP1, SLC25A1,
RGS10, CLEC10A, PGD, RIMS3, FUT9, RB1, DMXL2, FHL1, ADA, IGFBP6, TSPAN7, CDO1, IL1R2, CA4, MYH11, TFDP2, MTA1, CYP1B1, TMSB15A, MGAT4A, PLA2G7, STON1, SCD, SMAGP

Link: https://ncbi.nlm.nih.gov/gene/8694
